Organism: Homo sapiens
Source: Harmonizome dataset CM4AI KOLF21J CRISPRi Gene Perturbation Atlas
Set type: gene perturbation
Association: gene-gene perturbation associations by differential expression of gene A following perturbation of gene B
Measurement: gene expression by RNA-seq

Increased expression (85):
ZDBF2 MED10 CCDC122 SLC36A1 CEP290 TP53I11 RIMS1 PLOD3 ASF1B MDN1 MEGF6 SACK1A DUS3L TXNDC11 PROB1 CACNA1E ZNF266 ARSB WSB2 MTNAP1 VCPKMT ABCC6 DEUP1 BMAL1 BRD3OS
PLPP6 CEP164 CEACAM1 SLC41A3 RUNX1 BRSK1 DTX1 FAM174A PRKAG1 PIGK NEFL CDC50B ARHGAP24 CTSB TSPYL4 CD58 MTUS1 ULK2 STAMBPL1 ARPC5L SIPA1 SLC25A53 FAM20A LIN54 DNAJB4
DUS4L ADAM15 F2RL1 DOHH PPP1R13L TPP2 TRIM46 DNAAF9 B9D1 CARF EEF2KMT SLC2A4RG PHLDA1 SRI CCDC150 LDLRAD3 SUPT3H EIF6 RPS3A INO80 MACROD2 SH2B3 PODXL TRERF1 PLPP1
PDZRN3 RAD54L2 CENPW CDK11A SNX5 NAF1 MAP2K4 ATG5 HNRNPH2 PUM1

Decreased expression (165):
FCHSD2, LCORL, PUS7L, RNF34, DGKD, FBXO11, HAX1, SEPTIN11, TNFAIP8, LYPLAL1, NPIPB13, PDLIM7, TAF1B, PIGX, KHDC4, CNTN4, DCPH1, CUL2, STRADB, TTC9, UBE2S, MT1H, KNTC1, MAPK14, BACH1,
HADH, SEC22C, SGO2, FBXW2, RMND5B, APMAP, ERP44, YDJC, GDI1, HLA-A, SLC25A39, ADSL, UTRN, GAR1, SPOPL, CEP85L, ARMC8, FAM228B, CD47, C1orf122, TMEM141, MCUB, APEH, PTRHD1, SPTSSB,
CD9, ZSCAN10, RNF44, RNASEH2C, ZBTB37, TRIP4, SEC24A, LGALSL, LIFR, IDH3A, RRN3, KLF13, PPP1R10, MLH3, FBXO7, SPAG16, SEMA6A, THUMPD2, SLC25A11, RAB11B, PID1, C5orf24, OTUD5, TRMU, BEND4,
GRAMD1A, ANXA11, MPV17, COQ8B, CCDC50, SH3KBP1, KLHL2, DNAAF10, ELOF1, DGCR6L, ABCD3, TAGLN2, CYFIP2, TESC, SEC16A, AATF, KIAA1217, LIN7C, PFAS, PGM2, NUBP1, PLEKHA3, PHYH, UACA, H2AC25,
TVP23B, POLR1H, ERBB4, A2ML1, SACK1E, NCS1, NCAPH, ATP6V0A2, SMIM12, EZH1, STC1, CNOT6L, SNX12, SLC24A3, COPS4, DHX38, COX10, TMEM219, DNAJC1, CA8, LSM14B, NCOA4, FZD5, OTUD7B, COPRS,
LHFPL4, STK24, TRIM59, PKM, SLC7A1, THBS4, RAB5B, HDAC5, PDCD7, ORMDL3, CRKL, ERBB3, CTSA, PEF1, YY1AP1, CDCP1, SLF1, DDIT4, FLII, SMIM14, PI4KA, UBL3, UTP11, KIAA1549, TBC1D2B,
CASP6, ZNF320, ARF5, RASSF3, BRPF3, GLTP, ZNF680, C20orf96, ALDH9A1, POGLUT1, ZPR1, NME7, SIPA1L1, TUNAR, KIF5C

Set: CCP110
centriolar coiled coil protein 110kDa.  (NCBI Entrez Gene Database, 9738)
